Organism: Homo sapiens
Source: Enrichr library RummaGEO DrugPerturbations 2025
Set type: genes differentially expressed after treatment with a drug or compound
Resource: https://rummageo.com/

Up-regulated or higher (413):
ARL6IP1, DAB2, GNAI1, TPD52L1, RAB11FIP1, RAD21, AMOT, KCNH1, HTRA4, PRRG2, ESRP2, ARHGDIB, MEOX1, NBPF14, WNT7B, RNF17, NOP56, MAGEA12, GPR78, CD99, DSPP, ITSN2, BTBD7, TSC22D1, LAMP2,
SDHA, APOD, ITGB2, RAI14, CUL4A, NCAPG, NSD3, N4BP2L2, MYH9, TXNRD1, HOXC13, LLPH, MTUS2, SMARCA2, TMEM94, TUG1, PIWIL3, ODAM, BRD2, ENDOU, PIP5K1B, NAA50, DSC3, CRYAB, VNN2,
AGER, LIMK2, HEG1, PPME1, BNIP3L, ACTG2, TBC1D4, PCNT, UBE2J1, CDX2, RBM26, EPAS1, CCDC28A, SNAP29, DIS3, TNFSF14, SEC14L2, CANT1, KDM3A, DRAM1, CRYBA2, TCAF1, ZFY, PLEK2, RGCC,
ING3, FXYD3, TMEM139, CCDC14, POLD3, OSR2, FOXG1, CDKN1B, CALD1, HDGF, CNOT2, MYOD1, JAG2, CANX, HES2, TSPAN1, ARHGAP5, PRR15L, ARHGAP18, ZG16, TMEM217, CRYBG2, TNF, RDX, PNN,
CNDP2, KRT80, RNF149, TEKT5, CTSL, MIURF, CCNG2, SOCS6, TACC1, GRHL3, TMLHE, NBPF1, SQSTM1, ALPP, FBXL3, SERPINB8, PIWIL2, SLC12A3, ELF3, PPM1D, TMPRSS11F, NCF4, COLEC12, STK17B, PXDC1,
LEP, STRN, LIMA1, LRP6, NCOA6, PLA2G2F, CRACDL, LRRC58, PPP1R10, THUMPD2, SERTAD4, PIK3C2G, RAP1B, DLX5, CDH5, RB1, HBG1, TENM3, GATA6, PHAF1, MYH15, EPS8, LRRC61, CSAG1, GRHL2,
CLSPN, DUS4L-BCAP29, TAF8, MAGEA2, PSMF1, SLC7A8, WWC1, LHFPL3, MGLL, IQGAP1, BEND6, MACROH2A1, NEURL3, C2orf72, DYNLT3, CHD7, HKDC1, MDM2, GAN, ATAD2, SRPK1, WDR45, LY6D, ANXA2, CCP110,
SLC25A36, COMMD3, MKI67, SCAF11, VGLL1, FYB1, NBPF10, MAN1A2, KMT2A, CMTM3, FBXO9, PTN, PAQR8, UBE2B, RPL21, PCSK5, ZNF280A, RBM22, TMEM40, CTSV, ATP6V1B1, CLIC3, TAF1D, LYPD2, CYP2C18,
PTGR3, TCEAL4, TRMT6, MPZL1, SLC6A15, FNIP2, CHRM5, HEXIM1, MUC15, CASP8AP2, WDR26, NENF, ERVFRD-1, TGM1, ELF5, GXYLT1, SLC5A11, TMPRSS4, RAB14, DNAJC9, RNF128, ERC2, EZH2, NPNT, PALS1,
KPNA3, CCAR1, EGFR, NBPF6, SYNE3, KCNJ13, EIF1AY, CDKN2C, AKAP12, TLE4, SMARCC2, RAB3IP, UTY, CYP19A1, ADAMTSL4, MED4, METTL3, DSTN, CAPN2, SLFNL1, FAM13A, ZFP36L1, CENPF, COX20, RAB21,
KRR1, KAT14, CTNNAL1, RGS16, SNAI2, S100A7, TRIM4, KCTD11, FHL2, FAM107B, FXYD4, CEP295NL, TMEM185B, MYO6, IL36RN, INTS6, CEP78, MAGEA6, TDG, SLC44A2, ITGAV, C1orf105, MARCHF6, ZNF646, SLC7A2,
PEAK1, PSTPIP2, USP3, TKTL1, ZNF148, RNASEH2B, SH3TC1, TBC1D9, TTC9, CUL4B, TRAM2, HSPH1, TMPRSS13, MYOF, CSAG2, KDM5D, CMTM4, TPT1, SETD3, WSB1, TLE3, PGC, COL12A1, OSBPL11, ERVV-1,
INSL4, SMAD3, NAP1L1, PPP1R12A, RHOU, CAND1, ASAP1, GPR37, HLA-DRB3, AMOTL2, CLK4, AGBL2, EMP2, DLX6, TOB2, MYL4, THSD7A, UBE2H, HNRNPU, LHX4, ZC3H12C, S100A6, MYD88, GATA2, ARPC5,
ANP32B, XAGE3, SLU7, APLP2, TRIM13, CASP4, OLFML1, MOGAT2, TNFSF10, RAB31, TBX3, CCDC117, LY6G6C, CTSB, MAGEA3, ZFP91, MED6, SMG1, GM2A, EDA2R, PERP, SFTPD, TCEAL9, LRP10, MITD1,
SFTPA2, TENT5A, GNB4, DPF3, PDE4DIP, KRT9, CSAG3, DBR1, SLC35A1, SIM1, ALPG, KLHL5, HOXC9, BPNT2, BAZ1A, SLC27A2, CXorf65, ASXL1, ZC3H13, S100A14, NR6A1, NPPB, ATP6V1A, BRD9, PDZK1,
PALLD, BCO1, ARL4C, TOR1AIP2, SYNJ2, SGPP1, MUC1, DDX3Y, CHGA, ADCY10, RAD51C, SRRT, TMEM127, DERL1, HOXB7, IL27, MESD, ATP8B1, MED10, EPS8L2, TFRC, SLC5A3, GCM1, SLC35E3, SERPINB9,
LMF2, SUPT20H, TMEM52B, TNFRSF19, ARPC1B, NECTIN4, KMT2C, ARRDC3, SERPINC1, REV3L, TUFT1, BLNK, ANKRD33B

Down-regulated or lower (630):
TMSB15B, PTGES3, TCN2, PDE9A, RAB3B, NDN, IFFO1, ZNF483, PRDM14, RFLNB, CCL2, TAFA5, PPP1R26, TFB1M, EIF4A1, RTL8B, NAGA, MAP3K21, ANO4, HUS1, PRDX4, HMGN5, ASCL1, DNM1L, SHPK,
PTBP2, MALSU1, MRPS35, EGR1, CLEC4D, SMIM10L2B, CCDC124, TSR2, TDRD5, MEIOB, ANAPC16, DRAXIN, SMIM10, AACS, MTDH, MCAM, DNAAF3, SMIM18, SCG3, LRRK1, PCDHB15, MAGED4B, TRIM24, NUDT16, RNF114,
POLR2K, DRC11, PSIP1, GOLPH3L, MRPS23, CSE1L, CLSTN1, A1BG, SCN5A, CD81, CHLSN, SALL1, IGLON5, AKNA, INPP5F, PRAC1, ZNF423, TSEN15, VPS37D, ANXA6, SLC5A2, ASL, GINS2, NIBAN1, GFPT2,
AGPAT4, GOLIM4, TCEA1, SLFN12, ACADS, SLC16A9, NANOG, CCT6A, GJA1, SLC7A1, RTCA, BBS9, SLC5A9, TUBA1A, LIMD2, PROK2, HLA-A, ENPP5, GBGT1, SURF6, MRC2, TRIM25, GPX3, SLC38A1, WIPF3,
MEF2B, RNASEH2A, C19orf85, COL20A1, PDE5A, LARS1, AMZ2, ZNF43, LYPD6, DPYSL3, ACYP2, ARHGAP4, HDAC7, KLF7, GALNT8, KCNK15, MYO3A, DBT, LHFPL1, FGF13, MT1G, UNC5B, TSPAN18, SEZ6L2, CDKN1C,
EPHB2, ANKRD11, FLRT1, SH3BGRL3, IGFBP3, ELOVL5, UNC5D, RGS2, RORA, SFPQ, PXDN, TBC1D16, TRIM44, SCG2, EPHA1, HMX1, COA1, USP9X, MAD2L2, RND3, RPA3, GLI1, CHEK2, CLEC2L, OLFM1,
NDUFC1, RAD50, GPR27, ADA2, DLGAP3, APBA2, CCDC15, MPV17L, SEPTIN3, LASP1NB, SCARB1, ENPP4, CA4, IFITM3, SNURF, NETO2, UACA, CRMP1, SYT13, LEFTY1, MUCL3, GPAT2, LEFTY2, FAM171A1, CXCL12,
AUTS2, N4BP3, FABP6, C19orf84, ZNF853, MCRIP2, ZDHHC4, PTGR1, ARMH4, CA8, CTHRC1, TMEM120B, CAPN5, ALDH1L2, YARS1, GLI2, GSTM1, CASK, OLIG2, ZNF22, NPPC, POLE4, ZNF560, KITLG, TARS1,
LRRN1, SRPX, SMARCA1, MAP4, SHC2, GPT2, VIM, EIF4G3, CRYGD, RBPMS2, DENR, STOM, MYO1D, HRH2, UTF1, MPP3, KAT7, MACF1, NDC1, POU3F1, RESF1, SUSD3, CIMAP3, PKN1, ARPC4-TTLL3,
SMARCC1, EPB41, SLC7A3, SH3RF3, FYN, LIM2, DBN1, MLEC, STAB1, ATP5PB, AJAP1, FGFR1, ELOVL4, ZNF717, SAPCD2, FKBP1B, EXT2, BICD1, DENND10, ALDH2, MYO10, SLC25A11, SPRYD4, MID1IP1, KIF1A,
CXXC1, DKK3, ARL4A, EIF2S3, SF3A3, YWHAE, OSBPL5, SLC16A2, UGT8, CAMLG, EDA, MIEN1, AK4, TMEM271, IGFBP4, PCOLCE2, ARAP3, GABRA5, CERS6, BCL11B, SFRP2, MRPL51, SLC25A46, SERBP1, RPL22L1,
TCF7L2, HNRNPDL, GEMIN8, DCP1B, NES, CYB5A, DFFA, MT1E, KCNQ1, RHOQ, MAP3K13, NUDT10, CCT4, NAE1, NPIPA5, ADAMTS12, PTPN5, MAP1B, DNM1, SBK1, PLSCR4, GALP, MARS1, DHX33, PARM1,
FOXP1, MAGEH1, CPE, JMJD1C, JPH1, F8A1, PCDHB5, DUSP6, PTMA, SCFD2, NHS, SEPHS1, BCAN, SEMA6A, VRK1, SLC17A9, KLHL27, ENO2, ATRX, LRRC8C, KYAT1, CCDC167, TIMP4, PLAAT3, PPP1R1A,
JAML, MRPS18C, EID1, G0S2, TEX30, CCND2, MT1M, KCNS3, EHD3, WSCD1, GALNT14, PTPRN, CBR1, SMARCA4, ZIC5, CKAP4, PTP4A3, FBXO16, STK39, FOXL2, HEY2, DPPA5, MAPK1, MSH6, GAS7,
H2BC14, TRABD2B, C8orf88, ZNF334, KCNN1, TBCA, WDR55, GAD2, ZSCAN10, NCS1, CERK, FGD4, GALNT12, DARS1, LRRC4B, LOXL1, CDH15, DGCR6L, SPINK5, ACACA, WNT5B, ZIC3, NCBP2AS2, DPH5, CD24,
EXOSC9, ST3GAL2, LPAR1, ZNF98, ALDH3A2, IGSF21, MRI1, ALKBH3, ARG2, BCAT1, SALL2, MAP2K6, STAC2, ZSWIM6, WNK3, CFDP1, NAP1L2, ZNF729, HERC2, YIF1B, ZNF35, SMARCE1, KIF1C, GATA5, PIK3AP1,
SEMA6B, SHC3, PTGS1, ZNF875, SERPINE2, SNX8, GARIN5A, RSBN1, CR1L, IQGAP2, MUC12, MT1H, ZNHIT6, GSTO2, FAHD2B, POMC, IDH1, TXNIP, VRTN, LARP6, RAB32, H4C15, HDX, PLEKHA5, ZNF134,
ZNF300, NRIP3, ADGRL1, RNF180, PCDHB12, RPL39L, H1-3, THY1, PDGFA, PRSS21, TSPO, DCAF13, CKB, MYEF2, TERF1, PRELID1, WDHD1, RND2, NASP, CHST15, DTD1, CACHD1, RET, YWHAB, ACBD7,
CACNG7, GPR62, SDC2, OXCT1, GABRB3, CCDC80, POGLUT2, ZNF354C, BCL7A, MAGEB2, RPL5, ARTN, CDC50B, TMEM98, BEND4, DMRTA1, FZD7, LTA4H, ATP6V1E2, LVRN, ITPR2, TSPAN33, USP22, PDZD4, LARP1B,
ASRGL1, ARHGEF25, MAPKAP1, PSAT1, HOXA7, PRICKLE1, CARS1, EIF3A, ABI3, STAT5A, LRCH2, TUBB2A, ZMYND8, KYAT3, ATPAF1, MARCKS, MYOZ3, GLO1, UQCC6, FAT4, HOXB13, PCBD1, SAMHD1, MTF2, RDM1,
PPP1R1B, TCL1A, SETD5, SCO1, HPGD, GAP43, VENTX, MMP24OS, INTS6L, LRP3, SOX21, CAMKV, GNG7, ANOS1, SHMT2, NXN, HRC, FANCD2, EIF1, ZNF462, FRA10AC1, PIM2, HSP90AB1, H1-5, PRKAR2A,
GLIPR1L1, CAVIN1, RPF1, RHBDD1, KCNJ12, H2BC4, PYGB, GNAI2, TTLL7, ID4, CPXM1, XXYLT1, JARID2, NKX1-2, GGCT, BRWD3, RASGEF1A, NUDT11, DES, ARMCX2, PABPC4L, GSPT2, PHACTR4, GPR162, ID1,
BBS7, IBTK, HS3ST3A1, MMP9, LPAR3, ZNF419, CXADR, UGP2, IGDCC3, ZNF512, UCHL1, COMTD1, LACTB2, ZRSR2, CXXC4, PELI1, COX11, REEP6, KHDC3L, TMEM216, HOXA13, PSMB6, EFNB3, TFAP2B, TP53I11,
GRID1, H2AC4, ASNS, CAVIN3, CACNA2D1, TRIB2, QDPR, STK38L, RUNX1T1, TBKBP1, SYT6, KDR, MID2, SPOCK1, HYCC1, RMND1, TSTD1, CCDC88A, SMOX, L1TD1, HAGH, XRCC5, ACOT7, AKIRIN1, GPRC5B,
CERT1, TFPI2, UNC119, SMIM7, PCDH18, ERGIC1, POLA1, FAM222B, RBMX, MRPL10, SYAP1, ADH5, PHB2, CHST8, TNRC6C, AP2B1, DYRK4, SLC10A4, PCDHB16, RHOT1, CENPV, FGF19, RAB39B, SPATA6, CDCA7L,
TLL2, ZC3HAV1, IRX1, ZNF711, SOX2

Set: GSE216043 3 V 2 CISPLATIN HUMAN
Study: GSE216043
